# CPC019 A375 6H-BRD-K84106030-10.0

Organism: Homo sapiens
Source: Enrichr library LINCS L1000 Chem Pert
Set type: genes differentially expressed after treatment with a drug or compound
Resource: https://clue.io/

Up-regulated or higher (72):
- C5 (complement C5)
- MELK (maternal embryonic leucine zipper kinase)
- MDH1 (malate dehydrogenase 1)
- XK (X-linked Kx blood group antigen, Kell and VPS13A binding protein)
- MNAT1 (MNAT1 component of CDK activating kinase)
- C2CD5 (C2 calcium dependent domain containing 5)
- MAP2K3 (mitogen-activated protein kinase kinase 3)
- AMELY (amelogenin Y-linked)
- WSB2 (WD repeat and SOCS box containing 2)
- PRY (PTPN13 like Y-linked)
- WASHC3 (WASH complex subunit 3)
- CHMP3 (charged multivesicular body protein 3)
- DDR2 (discoidin domain receptor tyrosine kinase 2)
- ITGB4 (integrin subunit beta 4)
- MLF1 (myeloid leukemia factor 1)
- NRIP3 (nuclear receptor interacting protein 3)
- ALDOB (aldolase, fructose-bisphosphate B)
- ARSD (arylsulfatase D)
- BAZ2A (bromodomain adjacent to zinc finger domain 2A)
- CCDC25 (coiled-coil domain containing 25)
- ASMT (acetylserotonin O-methyltransferase)
- CLCNKB (chloride voltage-gated channel Kb)
- ATP2A3 (ATPase sarcoplasmic/endoplasmic reticulum Ca2+ transporting 3)
- CLCA2 (chloride channel accessory 2)
- ATP6V0E1 (ATPase H+ transporting V0 subunit e1)
- CACNA1D (calcium voltage-gated channel subunit alpha1 D)
- MAU2 (MAU2 sister chromatid cohesion factor)
- ADCY2 (adenylate cyclase 2)
- KHDRBS3 (KH RNA binding domain containing, signal transduction associated 3)
- KHDRBS1 (KH RNA binding domain containing, signal transduction associated 1)
- APEH (acylaminoacyl-peptide hydrolase)
- KCND3 (potassium voltage-gated channel subfamily D member 3)
- ADH5 (alcohol dehydrogenase 5 (class III), chi polypeptide)
- NR0B1 (nuclear receptor subfamily 0 group B member 1)
- KCNJ12 (potassium inwardly rectifying channel subfamily J member 12)
- NPHS1 (NPHS1 adhesion molecule, nephrin)
- ITGA5 (integrin subunit alpha 5)
- LAMC3 (laminin subunit gamma 3)
- DTL (denticleless E3 ubiquitin protein ligase adapter)
- ITGA2 (integrin subunit alpha 2)
- RPS6KB1 (ribosomal protein S6 kinase B1)
- EPS8 (EGFR pathway substrate 8, signaling adaptor)
- AAK1 (AP2 associated kinase 1)
- NOX1 (NADPH oxidase 1)
- EI24 (EI24 autophagy associated transmembrane protein)
- HLF (HLF transcription factor, PAR bZIP family member)
- CDK13 (cyclin dependent kinase 13)
- DPF2 (double PHD fingers 2)
- TAX1BP1 (Tax1 binding protein 1)
- PMP22 (peripheral myelin protein 22)
- IGHM (immunoglobulin heavy constant mu)
- P2RX5 (purinergic receptor P2X 5)
- ARHGEF3 (Rho guanine nucleotide exchange factor 3)
- NRP2 (neuropilin 2)
- NPR2 (natriuretic peptide receptor 2)
- ZWINT (ZW10 interacting kinetochore protein)
- KLHL35 (kelch like family member 35)
- PGAM1 (phosphoglycerate mutase 1)
- CCDC144A (coiled-coil domain containing 144A)
- CAPRIN1 (cell cycle associated protein 1)
- PPP1R13L (protein phosphatase 1 regulatory subunit 13 like)
- MEAK7 (MTOR associated protein MEAK7)
- WNT7A (Wnt family member 7A)
- PATJ (PATJ crumbs cell polarity complex component)
- HSPH1 (heat shock protein family H (Hsp110) member 1)
- DMP1 (dentin matrix acidic phosphoprotein 1)
- EXOSC4 (exosome component 4)
- IPO9 (importin 9)
- KAT7 (lysine acetyltransferase 7)
- GYS1 (glycogen synthase 1)
- POU3F2 (POU class 3 homeobox 2)
- IL12A (interleukin 12A)

Down-regulated or lower (15):
- ALX3 (ALX homeobox 3)
- GPX1 (glutathione peroxidase 1)
- ZNF83 (zinc finger protein 83)
- OAZ2 (ornithine decarboxylase antizyme 2)
- CCDC92 (coiled-coil domain containing 92)
- BTNL2 (butyrophilin like 2)
- ZNF821 (zinc finger protein 821)
- CTNNAL1 (catenin alpha like 1)
- ASAP3 (ArfGAP with SH3 domain, ankyrin repeat and PH domain 3)
- ACSBG1 (acyl-CoA synthetase bubblegum family member 1)
- CPNE6 (copine 6)
- HCN2 (hyperpolarization activated cyclic nucleotide gated potassium and sodium channel 2)
- ZNF862 (zinc finger protein 862)
- DYRK1B (dual specificity tyrosine phosphorylation regulated kinase 1B)
- CIB2 (calcium and integrin binding family member 2)
